Organism: Homo sapiens
Source: Harmonizome dataset Carcinogenome Chemical Perturbation Carcinogenicity Signatures
Set type: small molecule perturbation
Association: gene-small molecule perturbation associations by differential expression of gene following small molecule perturbation
Measurement: gene expression by L1000 assay

Increased expression (41):
- PPARG (peroxisome proliferator activated receptor gamma)
- ANO10 (anoctamin 10)
- ABHD4 (abhydrolase domain containing 4, N-acyl phospholipase B)
- TXNRD1 (thioredoxin reductase 1)
- PCDHB16 (protocadherin beta 16)
- UGDH (UDP-glucose 6-dehydrogenase)
- PACSIN3 (protein kinase C and casein kinase substrate in neurons 3)
- NUP133 (nucleoporin 133)
- SMIM40 (small integral membrane protein 40)
- TLR4 (toll like receptor 4)
- MYC (MYC proto-oncogene, bHLH transcription factor)
- SQSTM1 (sequestosome 1)
- BAD (BCL2 associated agonist of cell death)
- GNAI1 (G protein subunit alpha i1)
- GSTZ1 (glutathione S-transferase zeta 1)
- DNAJB2 (DnaJ heat shock protein family (Hsp40) member B2)
- KEAP1 (kelch like ECH associated protein 1)
- FAH (fumarylacetoacetate hydrolase)
- ABCB6 (ATP binding cassette subfamily B member 6 (LAN blood group))
- PRKCH (protein kinase C eta)
- ALDH3A1 (aldehyde dehydrogenase 3 family member A1)
- GCLM (glutamate-cysteine ligase modifier subunit)
- NSMAF (neutral sphingomyelinase activation associated factor)
- MACROD1 (mono-ADP ribosylhydrolase 1)
- ANXA7 (annexin A7)
- SLC16A7 (solute carrier family 16 member 7)
- CCDC169-SOHLH2 (CCDC169-SOHLH2 readthrough)
- PLAAT3 (phospholipase A and acyltransferase 3)
- WIPF2 (WAS/WASL interacting protein family member 2)
- RTN3 (reticulon 3)
- ELANE (elastase, neutrophil expressed)
- MAP4 (microtubule associated protein 4)
- FECH (ferrochelatase)
- AZU1 (azurocidin 1)
- MTERF3 (mitochondrial transcription termination factor 3)
- DGUOK (deoxyguanosine kinase)
- GSR (glutathione-disulfide reductase)
- RAP1GAP (RAP1 GTPase activating protein)
- ZMAT5 (zinc finger matrin-type 5)
- EXD2 (exonuclease 3'-5' domain containing 2)
- PTDSS1 (phosphatidylserine synthase 1)

Decreased expression (34):
PSMD10, C5, APOH, CXADR, APOA2, NRIP1, DCK, AKR7A2, A2M, FAIM, RHOB, IL17RB, DUSP6, AKR7A3, TNFRSF14, DIPK1A, SLC66A2, CCNB1, NT5DC2, KLHDC2, AURKB, ACP5, SIDT1, CCL17, RBM15B,
RND1, CLDN3, BNIP3L, BIRC2, HNRNPH2, COG2, RGS10, NXPE4, CENPE

Gene set: CRCGN015_HEPG2_48H:B13
hp163 perturbation at 48 h in HEPG2 (Carcinogenome)
